MYCN SHRNA IMR575 HUMAN GSE80397 6HR RNASEQ
Homo sapiens, Enrichr library TF Perturbations Followed by Expression

Study: GSE80397
Set type: genes differentially expressed after knockdown, knockout, mutation or overexpression of the named gene
Resource: http://www.ncbi.nlm.nih.gov/geo/

Up-regulated or higher (6):
ENO1 LDHA MCM3 NOLC1 NPM1 NUCLEOLIN

Down-regulated or lower (594):
UBB, TXLNA, UBA1, CSDE1, RACK1, SSTR2, ARHGDIA, ZMIZ1, TCAF1, ASH1L, DYNC1H1, ZFAND5, EEF1G, MIDN, CCT7, BSG, NDST1, LARP1, GDI1, PTPRF, BPTF, DDX42, SON, FLNA, RPL29,
HSPA5, HNRNPA1, HSPH1, RPL4, RPL37A, BAG6, SHC1, LCOR, TNKS, DNMT3A, TTC3, COPA, NOMO1, NDRG4, HIF1A, HMGN2, FN1, NIPSNAP1, EIF4EBP2, KIF21A, DYNLT1, ARHGAP36, DDX3X, CSNK1A1, NUMA1,
MT-CO2, PTPRS, DBH, NT5DC2, RPL13A, KIF26A, SSR2, IVNS1ABP, YME1L1, HDAC5, RPL32, ZNF704, UBE2D3, MSI2, SFPQ, CLTC, DICER1, CDK5RAP3, NUDT3, FTL, HNRNPA2B1, PLD3, NKTR, BASP1, ARNT,
NBPF20, SSBP3, KMT2D, LBR, AKAP12, SMARCA4, AKAP9, PHF10, TMEM132A, MARCKS, SPTAN1, CDC42SE1, METAP1, UBR5, AGO1, EIF6, PYGB, APLP2, PCBP4, ASCL1, GNB1, CHRNA3, MYL6, TULP4, RBM5,
SRSF11, STMN3, APH1A, SEPTIN6, DDB1, NCSTN, PNISR, GPS1, RPL15, VCP, WIZ, SF3B1, DLL3, RPS2, GTF2I, FSCN1, CKAP5, CBX3, ARHGEF2, JPT1, HDAC2, TMSB10, WDR26, DDX1, NONO,
ATP2A2, AGO2, RPS27, CCDC3, NREP, PFN2, SMG5, COL5A1, PNMA2, LMO4, HGS, EEF1A1, RPS7, NNAT, APLP1, CHD7, KDM1A, CCND1, MT-ND5, HUWE1, TRRAP, EIF4B, NUCKS1, MKI67, NSD2,
RPSA, MYH10, PDCD6IP, RNF213, ANTXR1, MEX3A, SOX11, MT-ATP8, ACVR2B, TRIO, ATP1A1, CDKN1A, CSNK1E, SPTBN2, SARAF, CDC42EP3, RPL12, HNRNPA3, KHDRBS1, SOX4, TLE5, MFAP4, PLXNB2, CAPRIN1, SNRNP200,
TMPO, CALR, PKD1, PHOX2A, IGF2BP1, TP53BP1, FBRSL1, RPLP0, TCF7L2, MED13, EEF2, MDK, RPS6, DBN1, HCFC1, SLC39A6, H3-3B, CTNNA1, SPTBN1, RPS15A, CTNNB1, UBTF, AKT3, UBE2O, SETDB1,
CPLX2, NISCH, AZIN1, ZBTB18, GSE1, NPEPPS, ENSA, HECTD4, SEC14L1, PRDX2, IPO9, PTMS, ZNF84, GREB1L, PRRC2A, CCNI, GALNT2, EIF4G1, DDX17, INTS3, OLFM1, KDM4A, MT-ND2, TBX2, CACNA1H,
TNPO1, GCN1, SBF1, NSF, MMD, ADD2, MATR3, RPL7A, TLN1, MTA1, RPS4X, TLX2, AFDN, NBPF15, RPL3, CLASP2, KIDINS220, MAP4K4, RPL19, DHX8, XRCC5, RIMS3, MT-CO1, SLC25A6, EML5,
FNBP1L, PSMD4, SRSF1, PPIA, SERINC1, GAA, SLC29A4, TUBB2A, HMGB2, RHOBTB3, ZC3H11A, DHX40, THBS3, HP1BP3, MEGF8, RPS3, RNASE3, CD46, ATP6V1B2, SORT1, LINC00598, MTATP6P1, DLK1, TRIM44, SUGP2,
SUPT6H, YBX1, GRB2, KPNA6, POLR2A, CSNK1D, NBR1, LDB2, EP400, ROBO1, TCF7L1, SMG1, KIF5C, TUBA1A, TBCD, PTAR1, HELZ, NFE2L1, NRDC, TXNRD1, ITPKB, UNC5C, ACTR2, ARID1A, SRRM2,
FNDC5, PARP1, NES, CDC27, MT-CO3, HNRNPH1, CEP170, SMARCA5, PBXIP1, EWSR1, HECTD1, CBX1, PI4KA, MTCL2, ZNF664, DVL3, DCX, TUBB3, ZMYM4, POGZ, CD24, MT-ND3, YWHAG, UHMK1, UCHL1,
NEUROD1, VIM, DENND4B, MT-ND6, NCAM1, HDLBP, NME2, SUMO2, SEC24D, SULF2, AHNAK, GTF2IP4, CANX, SYNE2, PTTG1IP, DCAF7, BAZ1B, TMEM94, ITGB1, HSP90AA1, APPBP2, HOOK2, REC8, GNAS, CCNL2,
FADS2, HAND2, CHD3, EIF4G2, SHD, CRMP1, USP9X, PIK3R3, TP53I11, RPS11, PTBP1, MTOR, TPR, MT-ND1, HNRNPA0, PUM1, ANO6, ACLY, KREMEN1, SEPTIN9, RBMX, CNN3, MT-ATP6, CBX5, LRATD1,
YWHAE, SCARB2, KIAA1549, MXD4, SYT11, SESN3, RPS8, TMEM59, TPM3, YWHAQ, PANK3, TUBA1B, TRIP12, HSPA1B, CKB, ATP5F1A, RPL6, MLXIP, TBC1D16, CENPF, CCDC88A, SLC25A39, PBRM1, SLC25A3, LUC7L3,
LENG8, EZR, CEP44, SLIT3, GRK3, PRRC2B, TMPRSS15, HNRNPK, MARCKSL1, HSPA8, DCAF8, CALM2, COX6A1, MLLT11, DST, DYNC1I2, RBFOX2, LPGAT1, FTH1, PLEC, DNAJA1, GABARAP, MT-CYB, CALM1, GOLGA3,
SERBP1, MYH9, MACF1, KIF1B, PRSS12, BRCA1, EEF1A2, RPS19, ATP6V0A1, TP53INP1, TNFRSF10B, UBAP2L, NELL2, PKM, GATA3, RPL5, APP, RPS15, SRSF2, AKT1, ACTB, ILF3, SBK1, NCS1, HDGF,
RBBP4, CERS2, HMGB1, NSD1, RPLP1, KDM6B, MTPN, ADAR, TPT1, MAPK8IP3, TOP2B, TIMP2, STAT3, CCAR2, MCL1, HSP90B1, FLAD1, L1CAM, G3BP2, ACIN1, EXOC7, FOXK2, CHGA, PRKAR1A, MEIS1,
TTYH3, CHD4, SRP9, RPL41, PRRC2C, SPARC, H3-3A, KLHL13, DDX39B, ST13, NBAS, FLNC, UBC, RANBP2, HACD3, PTMA, SETD5, PHOX2B, MRFAP1, ILF2, BRD2, DYNC1LI2, GFRA1, HNRNPC, CIRBP,
P4HB, CREBBP, MCC, BCL9, CERK, RPL28, ZKSCAN1, ATP5F1B, MARCHF6, GOLGA4, RPL10A, RPS3A, INA, MLEC, ASS1, KDM5B, IGF2R, GFRA2, ATXN7L3B, SLC35E2B, EIF4A2, AVPR1A, SATB1, NPLOC4, ELAVL4,
RRM2, TEAD1, RPL18, RBM8A, UBR4, PKIB, TAOK1, MPRIP, OGT, CBX2, NCOR2, RFX5, GANAB, ACTG1, STMN1, HNRNPUL1, PLCG1, MTRNR2L12, RPL18A, RPL37, DPYSL2, CNOT1, SEC61A1, MYCN, SPAG9,
SYNCRIP, MAT2A, RBM15B, KIF5B, FUBP1, RAI14, QKI, FUS, PAFAH1B1, TIA1, TOP2A, YWHAZ, ARL6IP1, AFF4, STT3B, SYN2, MT-ND4L, LAMB1, TP53BP2, INPPL1, RPL8, LIFR, WNK1, B4GALNT4, KIF1A,
MT-ND4, CCT3, CELF3, IGSF3, PIP5K1A, CALM3, HERC1, PSMB4, USP22, HNRNPU, MTMR4, BLTP2, DDX5, PRPF8, AP2B1, HIPK2, VANGL2, MAP1B, MACROH2A1
